Set: CPC004 A375 6H-ch 55-10.0
Species: Homo sapiens
Database: Enrichr library LINCS L1000 Chem Pert
Set type: genes differentially expressed after treatment with a drug or compound
Resource: https://clue.io/

Up-regulated or higher (41):
CD81, ZNF586, FOXC2, SYNGR3, WASHC3, ABR, IDS, FSD1, ERLIN1, DTNA, EP300, EDA, ATP6V1E1, LONP2, ALDH18A1, HMOX1, PLSCR2, CDH3, SLC29A1, TBC1D1, DYRK1B, HSPH1, FKBP14, ADSL, MPC2,
HSP90B1, PTK2B, HAVCR1, TMEM258, KIF5C, ATRX, ANKRD12, CCL25, IGHM, CASKIN2, GPATCH1, PHGDH, CLN3, DICER1, NPY, MELK

Down-regulated or lower (29):
ALDH7A1, AMDHD2, ANGPT2, ASGR2, ATF7IP, B4GALT1, BECN1, BLOC1S1, CEACAM1, DNAJC2, EBP, EGFR, EIF3G, ESRRA, GCAT, GOLGB1, HESX1, HLA-DMA, IARS2, IL1R1, LINC01565, SESN1, SNTB2, STAT5B, TNFRSF4,
YRDC, ZNF821, ZNF83, ZNF862
